Organism: Homo sapiens
Source: Harmonizome dataset Tahoe Therapeutics Tahoe 100M Perturbation Atlas
Set type: drug perturbation
Association: gene-drug perturbation associations by differential expression of gene following drug perturbation
Measurement: gene expression by RNA-seq

Increased expression (100):
- AKAP12 (A-kinase anchoring protein 12)
- GBE1 (1,4-alpha-glucan branching enzyme 1)
- SERINC1 (serine incorporator 1)
- CDH13 (cadherin 13)
- MAGI2 (membrane associated guanylate kinase, WW and PDZ domain containing 2)
- PDE10A (phosphodiesterase 10A)
- RBMS3 (RNA binding motif single stranded interacting protein 3)
- GLIS3 (GLIS family zinc finger 3)
- DCBLD2 (discoidin, CUB and LCCL domain containing 2)
- ZBTB38 (zinc finger and BTB domain containing 38)
- GPC6 (glypican 6)
- IQCJ-SCHIP1 (IQCJ-SCHIP1 readthrough)
- SMYD3 (SET and MYND domain containing 3)
- PAPPA (pappalysin 1)
- ARFGEF3 (ARFGEF family member 3)
- EEF1A1 (eukaryotic translation elongation factor 1 alpha 1)
- RBFOX1 (RNA binding fox-1 homolog 1)
- PRELID2 (PRELI domain containing 2)
- GOLGB1 (golgin B1)
- ATM (ATM serine/threonine kinase)
- VMP1 (vacuole membrane protein 1)
- FBXL7 (F-box and leucine rich repeat protein 7)
- SIPA1L1 (signal induced proliferation associated 1 like 1)
- TMEM132D (transmembrane protein 132D)
- BZW1 (basic leucine zipper and W2 domains 1)
- CASK (calcium/calmodulin dependent serine protein kinase)
- CXCL8 (C-X-C motif chemokine ligand 8)
- SLC35F3 (solute carrier family 35 member F3)
- XRN1 (5'-3' exoribonuclease 1)
- AFF3 (ALF transcription elongation factor 3)
- KCNMA1 (potassium calcium-activated channel subfamily M alpha 1)
- ZC3H12B (zinc finger CCCH-type containing 12B)
- RPL26 (ribosomal protein L26)
- RAD51B (RAD51 paralog B)
- ABTB3 (ankyrin repeat and BTB domain containing 3)
- ANXA1 (annexin A1)
- RPS2 (ribosomal protein S2)
- CRYBG3 (crystallin beta-gamma domain containing 3)
- HMGA2 (high mobility group AT-hook 2)
- NPM1 (nucleophosmin 1)
- UACA (uveal autoantigen with coiled-coil domains and ankyrin repeats)
- AGAP1 (ArfGAP with GTPase domain, ankyrin repeat and PH domain 1)
- NFE2L1 (NFE2 like bZIP transcription factor 1)
- MBD5 (methyl-CpG binding domain protein 5)
- ZC3H12C (zinc finger CCCH-type containing 12C)
- CDC42BPA (CDC42 binding protein kinase alpha)
- KLF12 (KLF transcription factor 12)
- TBC1D5 (TBC1 domain family member 5)
- MAPK8 (mitogen-activated protein kinase 8)
- RB1CC1 (RB1 inducible coiled-coil 1)
- RPS6KA3 (ribosomal protein S6 kinase A3)
- FNIP1 (folliculin interacting protein 1)
- SUCLG2 (succinate-CoA ligase GDP-forming subunit beta)
- CEP128 (centrosomal protein 128)
- CDCP1 (CUB domain containing protein 1)
- ZEB1 (zinc finger E-box binding homeobox 1)
- CLMN (calmin)
- GRIN2A (glutamate ionotropic receptor NMDA type subunit 2A)
- FUT8 (fucosyltransferase 8)
- SAFB2 (scaffold attachment factor B2)
- ZHX2 (zinc fingers and homeoboxes 2)
- RNF130 (ring finger protein 130)
- VTI1A (vesicle transport through interaction with t-SNAREs 1A)
- FCHO2 (FCH and mu domain containing endocytic adaptor 2)
- TOMM20 (translocase of outer mitochondrial membrane 20)
- ENTPD7 (ectonucleoside triphosphate diphosphohydrolase 7)
- TCEA1 (transcription elongation factor A1)
- FRMPD4 (FERM and PDZ domain containing 4)
- DPYD (dihydropyrimidine dehydrogenase)
- IL1RAP (interleukin 1 receptor accessory protein)
- TMSB4X (thymosin beta 4 X-linked)
- EXOC6B (exocyst complex component 6B)
- MAGI3 (membrane associated guanylate kinase, WW and PDZ domain containing 3)
- BACE2 (beta-secretase 2)
- RNF217 (ring finger protein 217)
- MAP3K5 (mitogen-activated protein kinase kinase kinase 5)
- AHNAK2 (AHNAK nucleoprotein 2)
- CD47 (CD47 molecule)
- CEP112 (centrosomal protein 112)
- BRCA1 (BRCA1 DNA repair associated)
- AKAP9 (A-kinase anchoring protein 9)
- PRKCE (protein kinase C epsilon)
- DMXL2 (Dmx like 2)
- NALF1 (NALCN channel auxiliary factor 1)
- SENP5 (SUMO specific peptidase 5)
- MAP3K4 (mitogen-activated protein kinase kinase kinase 4)
- FAM120B (family with sequence similarity 120 member B)
- ASAP2 (ArfGAP with SH3 domain, ankyrin repeat and PH domain 2)
- KIF11 (kinesin family member 11)
- SUPT3H (SPT3 homolog, SAGA and STAGA complex component)
- BCAS3 (BCAS3 microtubule associated cell migration factor)
- CDK5RAP2 (CDK5 regulatory subunit associated protein 2)
- SYNE2 (spectrin repeat containing nuclear envelope protein 2)
- APAF1 (apoptotic peptidase activating factor 1)
- TFDP2 (transcription factor Dp-2)
- SCAPER (S-phase cyclin A associated protein in the ER)
- MAP1B (microtubule associated protein 1B)
- INVS (inversin)
- DOCK5 (dedicator of cytokinesis 5)
- ZNRF1 (zinc and ring finger 1)

Decreased expression (100):
GAPDH SOD2 FTL PABPC1 HLA-B FN1 UGCG VIM PGK1 SPARC MARCKS PTMA RBPJ HSP90B1 TMSB10 ERO1A WTAP ADM TSC22D2 ANXA2 IER3 WSB1 NDRG1 PKM ZNF292
IFIT2 SPAG9 FNDC3B FRMD4A MT2A QKI WDR45B TGFBI VCL EDIL3 EGR1 ICAM1 RYBP SFTPA2 CCNL1 RTN4 CD44 B2M CALR EXT1 ZNF207 P4HA1 RBM39 ELL2 PDIA3
NT5C2 HUWE1 SETD5 TMEM123 ACTG1 EIF4A1 CTSD HMGA1 RPL23 FOXO3 UBA6 TNIP1 RAB6A RAB1A COL6A3 MX1 FLNA TIMP2 NFAT5 RPL35A POLR2A RPS14 AFF4 NPEPPS RBCK1
MORF4L2 PNRC1 PLIN2 YBX1 THBS1 PHIP RNF213 UBE2H OGA PAWR NABP1 KHDRBS1 IFITM3 NUCKS1 BICC1 HIF1A RPS6 SCD RPS24 GNAS CNNM2 LDHA TPM4 NAP1L1 HELZ

Gene set: Erlotinib_SNU-423
Erlotinib perturbation in SNU-423 cell line (Tahoe Therapeutics)
